Gene list: CPC004 MCF7 6H-pindolol-10.0
Species: Homo sapiens
Database: Enrichr library LINCS L1000 Chem Pert
Set type: genes differentially expressed after treatment with a drug or compound
Resource: https://clue.io/

Up-regulated or higher (21):
GYS1, ARHGAP25, MAOB, BCAT1, MAPKBP1, AOAH, ERAP1, FDFT1, RAC2, CACTIN, RECK, FBRS, SATB1, C2orf72, DNAH3, HDAC6, GATA3, CDC42EP1, CENPS, LOXL1, CPN2

Down-regulated or lower (37):
- HAX1 (HCLS1 associated protein X-1)
- ZSCAN18 (zinc finger and SCAN domain containing 18)
- PPIA (peptidylprolyl isomerase A)
- PPP1R14B (protein phosphatase 1 regulatory inhibitor subunit 14B)
- ZNHIT6 (zinc finger HIT-type containing 6)
- RTN3 (reticulon 3)
- TAPBPL (TAP binding protein like)
- ZNHIT3 (zinc finger HIT-type containing 3)
- CNPY3 (canopy FGF signaling regulator 3)
- PHC1 (polyhomeotic homolog 1)
- HMOX1 (heme oxygenase 1)
- NR2E3 (nuclear receptor subfamily 2 group E member 3)
- ATP2C1 (ATPase secretory pathway Ca2+ transporting 1)
- GABPB1 (GA binding protein transcription factor subunit beta 1)
- MTA1 (metastasis associated 1)
- RREB1 (ras responsive element binding protein 1)
- HAVCR1 (hepatitis A virus cellular receptor 1)
- PUF60 (poly(U) binding splicing factor 60)
- RENBP (renin binding protein)
- PPAN (peter pan homolog)
- RPA1 (replication protein A1)
- NPEPL1 (aminopeptidase like 1)
- NRIP3 (nuclear receptor interacting protein 3)
- COPS8 (COP9 signalosome subunit 8)
- SYNRG (synergin gamma)
- ZSCAN2 (zinc finger and SCAN domain containing 2)
- PLXDC1 (plexin domain containing 1)
- DTNA (dystrobrevin alpha)
- PVR (PVR cell adhesion molecule)
- RFPL2 (ret finger protein like 2)
- SLC38A7 (solute carrier family 38 member 7)
- REEP4 (receptor accessory protein 4)
- PVALB (parvalbumin)
- PDGFRL (platelet derived growth factor receptor like)
- ALOX5AP (arachidonate 5-lipoxygenase activating protein)
- PDE4DIP (phosphodiesterase 4D interacting protein)
- NRP1 (neuropilin 1)
